Organism: Homo sapiens
Source: Enrichr library LINCS L1000 Chem Pert Consensus Sigs
Set type: genes differentially expressed after treatment with a drug or compound
Resource: https://maayanlab.cloud/sigcom-lincs/#/Download

Up-regulated or higher (237):
TECR, INHBE, PSAT1, LEF1, RXRA, EVI2A, SCPEP1, FOLR1, SLC67A1, OAZ1, STC2, CHI3L1, XPOT, JCHAIN, TRAK2, RRAGC, SH3YL1, ANP32B, APOBEC3B, UAP1L1, PHYH, MED1, CTSK, TMT1A, TSC22D3,
PARP2, SAP30, CYP1B1, TCEA1, ADM, CHAC1, CDC25B, SPINK1, PIR, C1S, MFAP3L, PYCR1, SLC7A5, AKR1C1, SHMT2, HOXC10, BTG1, IMPA2, AK4, OLFML3, FTH1, TPD52L1, DNASE2, ENPP1, SLC7A8,
GULP1, BLNK, FOXM1, NEU1, ERP29, SLC7A11, FZD2, BLVRB, GLB1, RIPOR2, SPG21, VGLL4, MCTP1, EPHX1, PSPH, PBLD, CPT1A, DHRS7, PEPD, HEXB, VAT1, GPX2, TNFRSF17, BEX3, IL6R,
C2CD5, CREB1, HSPA2, SLC38A6, TMEM268, MAFB, IFRD1, UPF3B, EEIG1, RAB32, CDKN1B, NQO1, LHFPL2, ARL4A, SEL1L3, HAX1, NMRK1, ATP6V1B2, DDIT4, CORO1B, HS1BP3, TXNRD1, CXCL12, ALDH1A1, PDZK1IP1,
STEAP3, ALDH3A1, CLN3, TGIF1, GALNT12, HMGN3, SMCO4, SLC3A2, ADGRG2, CTNS, HMOX1, HSPBAP1, NPC2, ABCB6, AURKB, GNPDA1, TMEM140, PLAAT3, NEMP1, SQSTM1, QPRT, AKR1C3, DDIT3, KRCC1, XBP1,
MDFIC, RNF13, PTER, ZMYM2, RNF130, NDFIP1, ZCCHC8, ASNS, SLC36A1, CTSD, PFN2, SLC7A1, GSTA1, SLC6A8, SLC38A1, MTHFD2, COMT, BSCL2, IDH1, PSAP, TPP1, MDK, VPS26A, LY6E, AKR1C2,
EBP, ABHD4, CEBPG, ARL8B, TDO2, G6PD, TRIB3, GOT1, RAB29, PROM1, MID1IP1, FADS1, HERPUD1, RHOBTB3, NQO2, ALDH2, DUSP3, CRABP1, HSPA1A, NUPR1, NRCAM, SLC7A7, SRD5A1, FOXN3, KEAP1,
CEBPB, PLK1, HOXC6, EIF4EBP1, SPR, BCL2L13, PHGDH, NCOA2, LMO4, CLIC4, GMDS, RAP2B, ASS1, TBL1X, STX3, LRRC8D, AKR1B10, RTN3, SLC1A4, ZDHHC4, CTSA, DBI, PCK2, KDM7A, LAGE3,
CTH, CDKN3, PTPN2, SCD, CRABP2, SDCBP, AMDHD2, CRTC3, ATF4, ASAH1, SHMT1, DENND1B, NUCKS1, CRYAB, RMI1, RNF187, ANK2, RRAGD, PPM1H, AVL9, MXI1, C1R, DNAJB1, SLC3A1, GPNMB,
PLAAT4, SPP1, KRAS, P2RX4, LY96, TP53, PRUNE2, CBS, INSIG1, HTATIP2, ALDH6A1, RAB15

Down-regulated or lower (246):
ABCA1, ACOT9, ADAMTS1, ADGRF5, ADGRL2, AGR2, AHR, AKAP12, ALDH1A3, ALOX15B, ALOX5AP, AMIGO2, ANOS1, ANXA3, AOC3, AQP1, AREG, ARG1, ARHGAP29, ARHGDIB, ASCC3, ASPH, BASP1, BEX1, BMP2,
BOP1, C7, CAP1, CAV1, CAV2, CAVIN2, CCL2, CCL20, CCN1, CCN2, CCND1, CCND2, CD55, CD93, CDC42, CEACAM1, CEACAM6, CEMIP2, CLC, COCH, COG7, COL15A1, COL1A2, COL3A1, COL4A5,
COL4A6, COX7A1, CPM, CRIM1, CSGALNACT1, CST6, CST7, CSTA, CTSC, CXCL1, CXCL8, CYTL1, DCBLD2, DEFA4, DES, DKK1, DLK1, DUSP4, DUSP5, DUSP6, EFNB2, EGR3, EIF3I, EIF4G1, EIF5A,
EMP1, ENC1, EPHA2, EREG, EZR, F2R, F2RL1, F3, FABP4, FAM3C, FASTKD5, FBN2, FERMT1, FHL1, FILIP1L, FLNB, FLRT3, FOSB, G0S2, GJA1, GOLT1B, GPRC5A, GSTM3, GTPBP4, GYS1,
HBEGF, HIGD1A, HOPX, HS3ST1, ID4, IER3, IGFBP3, IL1A, IL1B, IL33, INHBA, IRS1, ISG15, ITGA3, ITGA6, ITGAV, JAG1, KCTD12, KLK2, KRT17, KRT7, LAMA3, LAMB1, LAMC2, LAPTM5,
LGALS3BP, LGR4, LIF, LIMA1, LRRC17, LRRFIP1, MAFF, MALL, MARCKS, MGP, MMD, MMP10, MMP9, MPZL2, MSMB, MYBPC1, MYC, MYCBP, NDNF, NEDD9, NEFH, NOLC1, NOP56, NR2F1, NR4A2,
NRP1, NT5E, PALLD, PDGFC, PDLIM3, PEG3, PFKFB3, PHLDA1, PHLDA2, PITRM1, PLAT, PLAUR, PLN, PMEPA1, PMPCA, POLR2L, PRG2, PRMT1, PRSS23, PTGER4, PTGS2, PTPRN2, PYGL, QSOX1, RAI2,
RBM25, RER1, RGCC, RGS5, RNASE3, RPS4Y1, RUVBL2, S100A2, S100A8, S100A9, S100P, SCEL, SDC2, SEC23A, SEMA3A, SEMA3C, SERPINB2, SERPINB7, SERPINE2, SFRP1, SIK1, SLC14A1, SLC39A6, SLC44A4, SLPI,
SMAD3, SMARCA1, SMTN, SOX9, SPARC, SPARCL1, SPON1, SPRR1B, SPRY1, SPRY4, SRGN, STC1, STX1A, TACSTD2, TARBP1, TBX3, TCF21, TCIM, TCTA, TFB2M, TFPI2, TGFA, TGFB1I1, TGFB2, TGFBR2,
TGM2, THBS1, THOC2, TIMP3, TJP2, TM4SF1, TMEM100, TNFAIP3, TNFSF10, TPM2, TSPAN1, TSPAN13, TSPAN5, TUBA1A, UGCG, UPK1B, VCL, WWTR1, ZBED2, ZNF185, ZNF432

Gene list: Afatinib
